BRD-A45498368_WYE-125132_MCF10A_24_h_10_um
Homo sapiens, Harmonizome dataset LINCS L1000 CMAP Signatures of Differentially Expressed Genes for Small Molecules

Set type: small molecule perturbation
Association: gene-small molecule associations by differential expression of gene following small molecule perturbation
Measurement: gene expression by L1000 assay

Increased expression (146):
1060P11.3 ABCC3 ABCG1 ADIRF AHNAK AHNAK2 AKR1C1 AMIGO2 ANXA4 APLP2 APOD ATF4 ATP9A BNIP3L CBLB CCNG2 CD55 CDH3 CDK19 CFB CFD CIRBP CPM CRIP1 CST3
CTSA DARS1 DCN DHRS3 DHRS7 DNAJB2 DUSP4 EFEMP2 EGFR EPAS1 ERBB2 F13A1 FABP3 FAXDC2 FEZ1 FOLR1 FXR1 FZD7 GAA GABARAPL1 GDF15 GLRX GPX4 GRN GSE1
GSN H2AC25 HBP1 HLA-E HMGA2 HMGCL HMOX1 IDS IGBP1 IGF2R IGFBP6 IKZF1 IRS1 ITGAV ITGB5 JAG1 KDM3A KDM5B KLHL24 KYNU LAMC2 LDOC1 LEPROT LGALS3 LTBP1
LTBP2 LTBP3 LXN MAF MAFF MET MGAT4B MME MMP7 MT1F MT1X MTSS1 MUC1 MXI1 MXRA7 NDRG1 NOTCH2NLA NPC1 NPC2 NPIPB3 NT5E NUPR1 OPLAH OPTN ORAI3
OSMR P4HTM PDGFC PHYH POLD4 PPL PROS1 PRSS8 RARRES1 RBKS RIOK3 RND3 RNMT RPS4Y1 RRAS RTL8C SAT1 SCNN1A SEMA3C SERPINA3 SH3BGRL SLC25A36 SLC67A1 SNCA SOS2
SOX4 SPATA20 SPINT1 SQSTM1 SRPX SSPN SYT17 TFPI TFPI2 TGFBI TGM2 TIMP2 TM4SF1 TPP1 TRIB1 TSC22D3 TXNIP VAT1 VCAN WDR45 YPEL5

Decreased expression (150):
- ANP32E (acidic nuclear phosphoprotein 32 family member E)
- ASF1B (anti-silencing function 1B histone chaperone)
- ATAD2 (ATPase family AAA domain containing 2)
- ATP5MC1 (ATP synthase membrane subunit c locus 1)
- AURKB (aurora kinase B)
- BCHE (butyrylcholinesterase)
- BDH1 (3-hydroxybutyrate dehydrogenase 1)
- BIRC5 (baculoviral IAP repeat containing 5)
- BRCA1 (BRCA1 DNA repair associated)
- BUB1 (BUB1 mitotic checkpoint serine/threonine kinase)
- CCNA2 (cyclin A2)
- CCNF (cyclin F)
- CDC20 (cell division cycle 20)
- CDC25A (cell division cycle 25A)
- CDC45 (cell division cycle 45)
- CDC6 (cell division cycle 6)
- CDC7 (cell division cycle 7)
- CDCA3 (cell division cycle associated 3)
- CDK1 (cyclin dependent kinase 1)
- CDK2 (cyclin dependent kinase 2)
- CDKN2A (cyclin dependent kinase inhibitor 2A)
- CDKN3 (cyclin dependent kinase inhibitor 3)
- CENPA (centromere protein A)
- CENPU (centromere protein U)
- CEP55 (centrosomal protein 55)
- CXCL10 (C-X-C motif chemokine ligand 10)
- CYCS (cytochrome c, somatic)
- DBF4 (DBF4-CDC7 kinase regulatory subunit)
- DDIT4 (DNA damage inducible transcript 4)
- DHFR (dihydrofolate reductase)
- DLGAP5 (DLG associated protein 5)
- DNA2 (DNA replication helicase/nuclease 2)
- DONSON (DNA replication fork stabilization factor DONSON)
- DSCC1 (DNA replication and sister chromatid cohesion 1)
- DTL (denticleless E3 ubiquitin protein ligase adapter)
- EDNRB (endothelin receptor type B)
- EIF1AX (eukaryotic translation initiation factor 1A X-linked)
- EXO1 (exonuclease 1)
- EZH2 (enhancer of zeste 2 polycomb repressive complex 2 subunit)
- FANCG (FA complementation group G)
- FANCI (FA complementation group I)
- FEN1 (flap structure-specific endonuclease 1)
- FGFR3 (fibroblast growth factor receptor 3)
- FKBP11 (FKBP prolyl isomerase 11)
- FOXM1 (forkhead box M1)
- GAL (galanin and GMAP prepropeptide)
- GBP1 (guanylate binding protein 1)
- GCH1 (GTP cyclohydrolase 1)
- GGCT (gamma-glutamylcyclotransferase)
- GINS1 (GINS complex subunit 1)
- GINS2 (GINS complex subunit 2)
- GINS3 (GINS complex subunit 3)
- GTSE1 (G2 and S-phase expressed 1)
- H4C3 (H4 clustered histone 3)
- HELLS (helicase, lymphoid specific)
- HMGCS1 (3-hydroxy-3-methylglutaryl-CoA synthase 1)
- HSPH1 (heat shock protein family H (Hsp110) member 1)
- IGKC (immunoglobulin kappa constant)
- IMPA2 (inositol monophosphatase 2)
- KIF11 (kinesin family member 11)
- KIF15 (kinesin family member 15)
- KIF18B (kinesin family member 18B)
- KIF20A (kinesin family member 20A)
- KIF4A (kinesin family member 4A)
- KRT13 (keratin 13)
- LBR (lamin B receptor)
- LIG1 (DNA ligase 1)
- LMNB1 (lamin B1)
- LRRC59 (leucine rich repeat containing 59)
- MAD2L1 (mitotic arrest deficient 2 like 1)
- MCAM (melanoma cell adhesion molecule)
- MCM10 (minichromosome maintenance 10 replication initiation factor)
- MCM2 (minichromosome maintenance complex component 2)
- MCM3 (minichromosome maintenance complex component 3)
- MCM4 (minichromosome maintenance complex component 4)
- MCM5 (minichromosome maintenance complex component 5)
- MCM6 (minichromosome maintenance complex component 6)
- MCM7 (minichromosome maintenance complex component 7)
- MELK (maternal embryonic leucine zipper kinase)
- MICB (MHC class I polypeptide-related sequence B)
- MKI67 (marker of proliferation Ki-67)
- MLEC (malectin)
- MSH6 (mutS homolog 6)
- MYBL2 (MYB proto-oncogene like 2)
- MYCBP (MYC binding protein)
- NCAPG (non-SMC condensin I complex subunit G)
- NCAPG2 (non-SMC condensin II complex subunit G2)
- NDC1 (NDC1 transmembrane nucleoporin)
- NEIL3 (nei like DNA glycosylase 3)
- NEMP1 (nuclear envelope integral membrane protein 1)
- NME1 (NME/NM23 nucleoside diphosphate kinase 1)
- NOLC1 (nucleolar and coiled-body phosphoprotein 1)
- NOP56 (NOP56 ribonucleoprotein)
- OIP5 (Opa interacting protein 5)
- PA2G4 (proliferation-associated 2G4)
- PARP2 (poly(ADP-ribose) polymerase 2)
- PBK (PDZ binding kinase)
- PCLAF (PCNA clamp associated factor)
- PCNA (proliferating cell nuclear antigen)
- PLK1 (polo like kinase 1)
- POLA2 (DNA polymerase alpha 2, accessory subunit)
- POLE2 (DNA polymerase epsilon 2, accessory subunit)
- POLR1G (RNA polymerase I subunit G)
- POLR3K (RNA polymerase III subunit K)
- POP5 (POP5 ribonuclease P/MRP subunit)
- PPIF (peptidylprolyl isomerase F)
- PRIM1 (DNA primase subunit 1)
- PSME3 (proteasome activator subunit 3)
- RAD51 (RAD51 recombinase)
- RAD51AP1 (RAD51 associated protein 1)
- RAD54L (RAD54 like)
- RFC2 (replication factor C subunit 2)
- RFC3 (replication factor C subunit 3)
- RFC4 (replication factor C subunit 4)
- RFC5 (replication factor C subunit 5)
- RHOB (ras homolog family member B)
- RRM2 (ribonucleotide reductase regulatory subunit M2)
- RRS1 (regulator of ribosome synthesis 1)
- SCML1 (Scm polycomb group protein like 1)
- SDF2L1 (stromal cell derived factor 2 like 1)
- SHCBP1 (SHC binding and spindle associated 1)
- SKP2 (S-phase kinase associated protein 2)
- SMC1A (structural maintenance of chromosomes 1A)
- SMC2 (structural maintenance of chromosomes 2)
- SPC25 (SPC25 component of NDC80 kinetochore complex)
- SPDL1 (spindle apparatus coiled-coil protein 1)
- SRM (spermidine synthase)
- SUB1 (SUB1 regulator of transcription)
- SUV39H1 (SUV39H1 histone lysine methyltransferase)
- TACC3 (transforming acidic coiled-coil containing protein 3)
- TDP1 (tyrosyl-DNA phosphodiesterase 1)
- TFAM (transcription factor A, mitochondrial)
- TFDP1 (transcription factor Dp-1)
- TFF3 (trefoil factor 3)
- TIMELESS (timeless circadian regulator)
- TIPIN (TIMELESS interacting protein)
- TK1 (thymidine kinase 1)
- TMEM97 (transmembrane protein 97)
- TMPO (thymopoietin)
- TMX1 (thioredoxin related transmembrane protein 1)
- TMX2 (thioredoxin related transmembrane protein 2)
- TPX2 (TPX2 microtubule nucleation factor)
- TRIP13 (thyroid hormone receptor interactor 13)
- TUBG1 (tubulin gamma 1)
- TYMS (thymidylate synthetase)
- UBR7 (ubiquitin protein ligase E3 component n-recognin 7)
- UNG (uracil DNA glycosylase)
- USP1 (ubiquitin specific peptidase 1)
- VRK1 (VRK serine/threonine kinase 1)
- ZWINT (ZW10 interacting kinetochore protein)
